Organism: Homo sapiens
Source: Enrichr library RNAseq Automatic GEO Signatures Human
Set type: genes differentially expressed between conditions of a GEO RNA-seq study

Up-regulated or higher (250):
ACKR3, ACTB, ACTG1, ACTN4, AHNAK2, AKAP12, AL109923.1, ALCAM, ANXA1, ANXA5, AP2B1, APP, ARF1, ARHGAP5, ARL6IP1, ARPP19, ATP6V1A, ATXN10, BASP1, BAZ1B, BCLAF1, BTBD9, BTF3, CACNA1D, CALD1,
CALM1, CALM2, CANX, CAP1, CAPZA1, CAPZB, CAST, CAV1, CCN2, CCPG1, CCT5, CD24, CD44, CD59, CDC42BPA, CDH2, CDKN2A, CENPF, CERS6, CFL1, CLIC4, CLTA, COL3A1, COL4A1, COL4A2,
COL5A1, COL6A3, CSDE1, CSRP1, CTNNA1, DDX21, DHCR24, DNAJA1, DNAJC21, DPYSL3, DSG2, DST, DSTN, EEF1A1, EEF1B2, EEF1G, EID1, EIF2S2, EIF3C, EIF4H, EIF5A, EMB, ENAH, ENO1, EPHA7,
EPRS1, EZR, FAT1, FBLN1, FBN1, FLNA, FN1, FSTL1, FTH1, GALNT1, GAPDH, GDI2, GJA1, GLIPR1, GNAS, GNB1, GNG12, GOLGA4, GOLPH3, GSN, GSTP1, H1-3, H1-5, H3-3A, HDLBP,
HIF1A, HLA-B, HMGA1, HMGB1, HSP90AA1, HSP90AB1, HSP90B1, HSPD1, IGFBP7, IL6ST, ITGAV, ITGB1, KDELR2, KIF5B, KRT17, LAMA4, LAMB1, LAMP2, LDHA, LDHB, LIMCH1, LMOD3, LPL, LRRC58, LRRC59,
LTBP1, MAP1B, MARCKS, ME2, MMP2, MORF4L2, MRFAP1, MSN, MTDH, MTRNR2L11, MTRNR2L12, MYH9, MYL12A, MYL12B, MYL6, MYL9, MYO10, NACA, NDUFS5, NEFH, NIPBL, NOLC1, NPM1, NPNT, NPR3,
NQO1, NUCKS1, NUCLEOLIN, OAZ1, OTULIN, PALLD, PALM2AKAP2, PAM, PCDHGA10, PEBP1, PEG10, PFN1, PGAM1, PLS3, PMEPA1, PRDX1, PRKAR1A, PTMA, PTP4A2, PXDN, RAB31, RAI14, RALBP1, RDX, RHOA,
RIMOC1, RP11-641D5.1, RPL11, RPL19, RPL24, RPL26, RPL29, RPL30, RPL6, RPL7, RPL9P8, RPS6, RPS6KA2, SBDS, SCARA3, SCRN1, SDC2, SEMA3C, SEPTIN11, SEPTIN7, SERBP1, SERINC1, SESN3, SF3B1, SLC25A5,
SMC2, SPINK6, SRP14, ST13, STMN1, STOM, STRAP, TAGLN, TAGLN2, TARS1, TCP1, TGFBI, THBS1, THRAP3, TIMP2, TKT, TLN1, TMOD3, TMSB4X, TPM1, TPM2, TPM3, TPM4, TUB, TUBA1B,
TUBB, TXN, UBB, UBC, UQCRH, UQCRQ, VCP, VIM, WDR1, WNT5A, XRCC5, XRCC6, YBX1, YME1L1, YWHAE, YWHAQ, YWHAZ, ZBTB38, ZC3H15, ZFHX3, ZFP91, ZFR, ZNF469, ZNF664, ZPR1

Down-regulated or lower (250):
ABCC2, AC010970.2, AC241585.1, ADCY9, AHSA2P, AKAP13, AMT, AP000304.12, AP004289.1, ARRDC1, AUP1, B3GALT4, B3GNT4, B3GNT7, BMP5, BNIP3P25, C10orf95, C19orf48P, CARD9, CBS, CCDC170, CCNL1, CDC5L, CDH10, CFAP54,
CH17-270A2.2, CHD7, CIDEB, CLK3, COX7C, CPA4, CSAD, CSKMT, CSMD3, CTB-60B18.10, CTC1, DAG1, DBP, DDX39B, DGCR8, DHRS2, DIPK1B, DKC1, DNAI7, DNAJB12, EIF1AXP1, EIF4A1, EIF4A2, ENOSF1, F3,
FAM86HP, FANCA, FASTKD4, FBXW12, FLNB, FLRT1, FLT1, FSD2, GAREM2, GDF9, GLRX5, GNL3, GPRC5A, GRAMD4P3, H2AC11, H2AC13, H2AC6, H2AC8, H2BC15, H2BC4, H2BC8, H3C10, H3C14, H3C15, H3C8,
H4C14, H4C16, H4C5, H4C8, H4C9, HCG4P5, HES2, HINT3, HNRNPMP1, HSPA8, IGHVII-30-43, INPP5D, JAM3, KDM6A, KLRC2, KLRC4-KLRK1, LMTK1, LRRC37A, LRRK1, MAP1LC3B, MAPT, MATK, MFSD12, MICA, MMS19,
MOV10, MRPS25, MST1R, MT-CO2, MT-CYB, MT-ND3, MT-ND5, MT-ND6, MTND1P23, MYBBP1A, MYT1L, NAV3, NBPF9, NCALD, NEO1, NEUROD2, NOP53, NOP56, NPC1, NPIPA8, NPM1P14, NSMF, NUTM2HP, ODF2L, PCNX3,
PDCD11, PFAS, PHB2, PKD1P5, PLCB2, PLPPR3, PMS2P2, POLR2J3, PRDM12, PRDM15, PRRG3, PRRT1, PRSS12, PSMD10P1, PTCD3, PTCH2, RABGGTB, RACK1, RANBP1, RASEF, RBMX, RFC4, RHOF, RIMKLB, RP1-34B20.21,
RP1-76C18.1, RP11-101O6.2, RP11-1035H13.3, RP11-110J1.2, RP11-501C14.7, RP11-677M14.6, RP13-1032I1.10, RPL10, RPL12P16, RPL13, RPL13A, RPL17, RPL18A, RPL21, RPL22L1, RPL23, RPL23A, RPL27A, RPL3, RPL32, RPL4, RPL5, RPL7A, RPLP2, RPS11,
RPS13, RPS18, RPS2, RPS20, RPS3A, RPS8, RPSA, RYR2, SBK1, SCUBE3, SCYL3, SEMA4A, SENP3-EIF4A1, SFT2D3, SGK1, SH3GLB2, SHF, SHISA9, SIAE, SLC12A3, SLC2A4, SLC35G6, SLC4A1, SLC4A5, SLC7A6,
SLC8A1, SMARCD1, SMG1P1, SMG1P2, SMOX, SNHG32, SNHG33, SNX31, SPPL2B, SPTB, SSBP2, SUPT5H, SUPT7L, SYCP3, TACR2, TAF1D, TENT4A, TEX2, TFAP2A, TGFBR3L, TGIF1, TICRR, TM4SF1, TM4SF19, TMC5,
TMEM107, TMEM214, TMEM238, TNPO2, TPRG1, TPT1, TRAF4, TRMT5, TSPAN8, TTC16, TTC19, TTI2, UNC5B, USP8, VMP1, WASH5P, WDPCP, WDR6, WDR73, WFIKKN1, XXBAC-BPG246D15.9, YIPF4, ZBTB25, ZNF333, ZNF638

Set: Screen Isoginkgetin Blocks Elongation GSE86857 4
Study: GSE86857
